Organism: Homo sapiens
Source: Harmonizome dataset Carcinogenome Chemical Perturbation Carcinogenicity Signatures
Set type: small molecule perturbation
Association: gene-small molecule perturbation associations by differential expression of gene following small molecule perturbation
Measurement: gene expression by L1000 assay

Increased expression (100):
PRKCD, FOXO4, TBPL1, CCND3, CGRRF1, ALAS1, ALDOC, CDK7, PLA2G15, GNAI2, PLCB3, STX1A, TBC1D10C, CORO1A, HSPA1A, CARMIL1, GLRX, FZD7, TIMP2, PTPN1, TRAK2, UBE2L6, BLCAP, SLC2A6, BNIP3L,
CYCS, STK10, MYLK, EPHB2, TREM1, ICAM1, MVP, PLS1, CXCR4, MCOLN1, TIPARP, INPP4B, WIPI1, DNAJB1, HMG20B, HMOX1, NDUFB3, SETD3, ST3GAL5, ABCC5, STXBP1, MNAT1, UBR7, ACOT8, IKZF1,
TMEM50A, LCN2, IFT52, NCOA3, GPN3, DHX29, SMARCD3, KCTD5, CMC2, NUP133, BAG3, COG2, HSPA1B, ATG2A, PPP1CA, APEH, POLD4, SLC25A20, PDE6D, POLG2, HIBCH, STUB1, CTNNBL1, WDR37, USP4,
DDX10, ID2, LRP10, ARFIP2, IDI1, SYNDIG1, YIPF1, XPNPEP1, ROGDI, P4HTM, TUBA4A, CHST11, CYTH1, STAT3, CAP1, PRPF18, SEPTIN6, DUSP6, MTHFD2, STXBP2, TIAM1, TSG101, DNM1, MT1X, CHUK

Decreased expression (102):
ISOC1 KEAP1 TCERG1 SPAG4 CCNB2 CD320 CDC20 SLC7A5 MYC TLCD3A SUV39H1 GRWD1 DUSP11 ADI1 TSPAN4 FAIM YTHDF1 TRIM13 TIMM9 RRAGA CCNB1 SLC35F2 FOSL1 SLC25A13 MAPK1IP1L
TRIB3 CDKN1B NT5DC2 LSM6 IARS2 FOXM1 PRPF4 IGHMBP2 BIRC2 CASP7 ESRP2 QTRT1 NFKBIA PARP2 MAP3K4 LDHD ABL1 OXA1L NFE2L2 NSMAF SMYD5 ARAF VRK2 CTCF CCNA2
TIMCC C2CD5 PGR PSIP1 TMEM39B LRRC41 NUP62 CASC3 TLR4 MRPS2 RAB11FIP2 PLEKHJ1 GTPBP8 RDH14 MSH6 ALPL ZNF586 SENP6 ID1 UBQLN2 TMEM109 LRRC61 USP22 TSKU PAGR1
ITFG1 SINHCAF MRM3 TRANK1 PHF2 TTC19 CLIC2 PES1 ABCF1 MEPCE STEAP3 TMEM260 UBE2C ZXDA ENPP2 MRM1 MYH2 TGFBR2 GEMIN4 MICALL1 LOC124907782 UFM1 POGK SDF4 CCDC86
SMARCB1 MAP4K4

Set: CRCGN014_HEPG2_3H:M14
vorinostat 10.0 um perturbation at 3 h in HEPG2 (Carcinogenome)
